Organism: Homo sapiens
Source: Harmonizome dataset NIBR DRUG-seq U2OS MoA Box Gene Expression Profiles
Set type: drug perturbation
Association: gene-drug perturbation associations by differential expression of gene following drug perturbation
Measurement: gene expression by RNA-seq

Increased expression (18):
PQBP1, CTSA, FBXW5, FAU, GNA12, BUD31, S100A6, PPDPF, RPL37A, RPLP2, RPL18A, RPS16, RPLP0, C19orf33, RPS7, RPS15, BLVRB, MYL12B

Decreased expression (7):
- PKM (pyruvate kinase M1/2)
- HNRNPD (heterogeneous nuclear ribonucleoprotein D)
- ACTL6A (actin like 6A)
- CCN2 (cellular communication network factor 2)
- HDAC2 (histone deacetylase 2)
- MTUS1 (microtubule associated scaffold protein 1)
- HNRNPH2 (heterogeneous nuclear ribonucleoprotein H2)

Gene list: CA-98-SW47_10uM
Dose=10uM, Cilostazol, Phosphodiesterase III Inhibitors targeting PDE2A (Novartis, 2754)
Link: https://pubchem.ncbi.nlm.nih.gov/compound/2754
